Organism: Homo sapiens
Source: Harmonizome dataset LINCS L1000 CMAP Chemical Perturbation Consensus Signatures
Set type: small molecule perturbation
Association: gene-small molecule associations by differential expression of gene following small molecule perturbation
Measurement: gene expression by L1000 assay

Increased expression (4):
- ZSCAN18 (zinc finger and SCAN domain containing 18)
- VPS45 (vacuolar protein sorting 45 homolog)
- SLC15A2 (solute carrier family 15 member 2)
- DENND4B (DENN domain containing 4B)

Decreased expression (6):
VPS28 COPE DAP3 CTSE NUDT9 GNAS

Set: BRD-K68320080
